# CPC006 A375 6H-gemcitabine-0.08

Organism: Homo sapiens
Source: Enrichr library LINCS L1000 Chem Pert
Set type: genes differentially expressed after treatment with a drug or compound
Resource: https://clue.io/

Up-regulated or higher (21):
- AP2S1 (adaptor related protein complex 2 subunit sigma 1)
- APOE (apolipoprotein E)
- BCLAF1 (BCL2 associated transcription factor 1)
- CDC27 (cell division cycle 27)
- COPZ2 (coat protein complex I subunit zeta 2)
- DDB2 (damage specific DNA binding protein 2)
- DUSP5 (dual specificity phosphatase 5)
- FOXC2 (forkhead box C2)
- FOXG1 (forkhead box G1)
- GYS1 (glycogen synthase 1)
- HNF4G (hepatocyte nuclear factor 4 gamma)
- HOMER2 (homer scaffold protein 2)
- HRC (histidine rich calcium binding protein)
- HYMAI (hydatidiform mole associated and imprinted)
- JPT2 (Jupiter microtubule associated homolog 2)
- LAP3 (leucine aminopeptidase 3)
- LST1 (leukocyte specific transcript 1)
- MSX1 (msh homeobox 1)
- UBE2C (ubiquitin conjugating enzyme E2 C)
- UBQLN2 (ubiquilin 2)
- UTP14A (UTP14A small subunit processome component)

Down-regulated or lower (16):
- ARHGAP25 (Rho GTPase activating protein 25)
- IPO13 (importin 13)
- CNIH1 (cornichon family member 1)
- GPATCH3 (G-patch domain containing 3)
- DHRS2 (dehydrogenase/reductase 2)
- ATP5MJ (ATP synthase membrane subunit j)
- CCL18 (C-C motif chemokine ligand 18)
- NENF (neudesin neurotrophic factor)
- CD47 (CD47 molecule)
- DAXX (death domain associated protein)
- FUBP1 (far upstream element binding protein 1)
- EGFR (epidermal growth factor receptor)
- MYL9 (myosin light chain 9)
- H2AC8 (H2A clustered histone 8)
- HROB (homologous recombination factor with OB-fold)
- RPN1 (ribophorin I)
